CPC020 MCF7 24H-mitoxantrone dihydrochloride-10.0
Homo sapiens, Enrichr library LINCS L1000 Chem Pert

Set type: genes differentially expressed after treatment with a drug or compound
Resource: https://clue.io/

Up-regulated or higher (110):
ABCC6, ACAA2, AGRN, ARHGAP19, ASAP2, ATP6V0E1, ATRAID, AURKA, BBIP1, BCLAF1, CCL17, CFAP68, COCH, COPZ1, CUL4B, DDX28, DLEC1, DOCK6, DTNA, DTX2, DUT, EID1, ESD, FAM131B, GRM5,
GSAP, HAB1, HAVCR1, HAX1, HBB, HNRNPA3, HSPG2, HUNK, HUS1, ID4, IER3IP1, IFI44L, IFNW1, IGF2R, IGFALS, IGKC, INPP5B, INTS9, ITCH, ITGA10, ITGBL1, ITIH4, KAT8, KAZN, KCNA3,
KCNQ2, KDM4A, KIF22, KNL1, KRT4, LILRB3, LOX, LPCAT3, LPCAT4, MAP4K5, MAPRE3, MFNG, MPP3, MTMR1, NEU2, NOS2, NOTCH2, NOX1, NOX4, NPAS2, NPR2, NR0B1, NR0B2, NR4A2, NRP1,
NSUN6, NTRK3, NUDT18, OCEL1, OPRPN, PDE4DIP, PGGT1B, PHC1, PIP4K2A, PKP3, POU5F1B, PPFIBP2, PPIA, PRDM5, PRDM9, PRLR, PRNP, PRPF18, PSG1, PTMA, QKI, RAB3GAP2, RADX, RETSAT, RTN3,
SEC63, TAF1D, TAF4, TBX10, TCF12, TCF3, TG, TSSK2, ULK2, WFDC8

Down-regulated or lower (105):
HROB IPO13 KIF14 ATP2C1 COPB2 PSMD2 ELF5 CHTOP MNAT1 SPAG7 APBB2 ADAMTS2 NGRN ARID5B ANGPTL2 DVL3 ASMT CARMIL1 ARIH2 AGK USP14 CD3G KLF15 TMEM97 SORBS3
HLA-DRA ELK4 FGFR1 ZNF586 ARHGAP28 ZNF79 OXCT1 CREBBP DNAJA3 CAPRIN1 ZSCAN16 CALM1 ALDOC DAXX ZNHIT6 HIKESHI IGHM SESN1 EGFR IFNA2 STAT5B ADGRG3 CDC14B DSP STXBP2
EEF1D GPR161 CNOT4 PHGDH KLHL21 CASP3 CD4 CDC25B CA12 ESRRA SMNDC1 CD6 ZSCAN12 CENPC AP3S2 CCL18 HARS1 ATXN7L1 ANXA11 FBRS BABAM2 ZNHIT2 CFAP410 LIPA TMEM230
CYP3A43 HFE APOBR OXA1L BTG3 DIAPH1 ZYX CHD3 CDK9 ATP2A3 DNAJB4 MAP2K5 CEP112 ICAM3 KAT6A GNPDA1 EML3 JMJD6 HS3ST1 ANKRD36BP2 RHOV BSPRY ANPEP ARG2 ZZEF1
GBE1 CACNB1 ERAP1 AMDHD2 NUSAP1
